Gene list: Nominates Valproic Pharmacologic Modulator GSE90552 1
Species: Homo sapiens
Database: Enrichr library RNAseq Automatic GEO Signatures Human
Study: GSE90552
Set type: genes differentially expressed between conditions of a GEO RNA-seq study

Up-regulated or higher (250):
ABCA3 ABCB11 ABCB4 ACVR2B ADGRB2 ADGRL1 AGAP1 AJUBA ALDH1A1 ALS2CL AMOT ANKRD6 ANXA5 APBB1 APLP1 ARHGEF25 ARL10 ARMCX2 ASAP3 ASPHD1 ASPNAT ATP1A3 B4GALNT1 BCAN BEX5
BMERB1 BMP8B BMPR1A C1orf115 C2CD4C CA1 CADM4 CAPN5 CD40 CDC42EP1 CDH23 CDK18 CDR2L CELSR2 CELSR3 CEP170B CERS4 CGN CHD7 CHRM4 CKB CLIP3 CORO6 CPEB4 CPOX
CRABP1 CTTNBP2 CYP2S1 CYP4F22 CYSTM1 DBNDD2 DDN DIRAS1 DIXDC1 DNAJC6 DNM1 DNM1P51 DPF1 DPYSL5 DST DUSP9 DYNC2H1 EBF4 EEF1A2 EHD3 ELAPOR2 ENAH ENO2 EPB41L1 EPB41L2
EPHB4 EPOP FAM131B FBLN1 FBLN2 FBLN5 FMNL2 FSD1 FZD7 GABBR1 GABRQ GIPC1 GIPR GLIS2 GNAI1 GNAZ GNG2 GPC3 GPR155 GPR160 GPR162 GPR176 GPRIN3 GRIK3 GSTA4
GYG2 HABP4 HAPLN3 HEG1 HES1 HES7 HSPA2 IGFBP4 IRS1 JAG2 KCNC3 KCNT2 KCTD17 KIF19 KIF1C KIF5A KIF5C KIRREL2 LAMA5 LARGE1 LDOC1 LEF1 LRCH2 LRP2 LRP4
LRP6 LTBP4 LTK LYPD6 MAGI1 MAMLD1 MANSC1 MAP3K12 MAP9 MARCKS MAST1 MDFI MPP2 MSANTD3-TMEFF1 MTA3 MYCL MYH10 NAV1 NDRG2 NDRG4 NEFH NFATC4 NID1 NLGN2 NOTCH3
NRXN2 NYNRIN P3H3 PAIP2B PCBP4 PCGF2 PCNX2 PCSK1N PEG3 PFN2 PHF21B PLBD2 PLEKHA7 PLEKHA8 PLS3 PPFIA3 PPM1J PPP2R2B PPP2R3A PPP4R4 PRR36 PRRT2 PTPN13 PTPRF PTPRU
RAB11FIP5 RAB29 RAB31 RABAC1 RAI14 RASAL2 RASSF4 RBFOX2 RECK REEP2 RELL2 RHOU RIMS3 RNF150 ROBO1 SAMHD1 SBK1 SCAMP5 SCML1 SCRN1 SCUBE1 SDC1 SEPTIN3 SEZ6L2 SFXN3
SH3PXD2B SHC2 SIGLEC14 SLC16A10 SLC16A2 SLC25A23 SLC30A3 SLC38A6 SLC41A1 SLC4A11 SLC7A3 SLC9A5 SMARCA1 SNTA1 SNTB2 SOBP SPRED1 SRGAP2C STOX2 STRIP2 STXBP1 SV2A TCEAL5 TDRP TEAD3
TEK THY1 TIMM8A TMEM132E TMEM169 TMEM54 TNNT1 TRIM46 TRIM7 TRNP1 TSPAN5 TUBB4A ULBP1 UNC13B UST VDR VIPR1 VSIG10L WDFY3 WDR17 WNK2 WSCD1 XPR1 ZFHX2 ZNF462

Down-regulated or lower (250):
AASDH, AATF, ACIN1, ACSL5, ADI1, AFG3L2, AGMAT, AGPAT2, AHSA2P, AKAP17A, AKAP9, ALDH16A1, ANAPC16, ANKMY1, APOBEC3C, APOC1, ARID1B, ARMC5, ARSD, ATF5, AXIN1, B3GALNT1, BAHCC1, BAZ2B, BCL7A,
BCL7B, BMX, BRD1, BRPF3, C1orf162, C22orf39, C9orf43, CASC3, CASP3, CASP6, CCDC97, CCR2, CD84, CHD2, CHD3, CHST12, CLC, CLIP1, CNTRL, COL9A2, CPSF7, CREB3L4, CREBBP, CRTC1, CSF3R,
CTPS2, CTSO, CWC25, CXCR4, CYSLTR2, DCAF8, DDI2, DDX39B, DENND10, DENND5A, DHRS11, DIS3L, DNAJA1, DONSON, DPEP2, DPF2, DTX3L, ECPAS, EIF3A, EIF4ENIF1, ELP5, EOGT, EPC1, EPC2, ERAP1,
ERLIN1, EWSR1, EXOSC10, FAIM, FAM178B, FAM193A, FBXO7, FBXW4, FBXW5, FIZ1, FNBP1, GCN1, GNPNAT1, GTF2IRD2, GTF2IRD2B, H6PD, HGSNAT, HINT1, HPS4, IKBKB, IL27RA, ING5, INTS7, ITFG2, JADE2,
JARID2, JOSD1, JPT2, JTB, KANSL3, KAT6B, KAT7, KAT8, KBTBD11, KCNE3, KCTD15, KDM6B, KEAP1, KLHL21, LAIR1, LANCL2, LDC1P, LDLR, LIMD2, LMNB1, LRG1, LRRC27, LRRC41, MARVELD1, MBD3,
MCEMP1, MED12, MEPCE, MPDU1, MSL1, MUS81, MXD1, MZF1, NCOR1, NCSTN, NFE2, NFKB1, NIPAL2, NKG7, NMI, NOTCH1, NRDE2, NSD1, NUDT15, NUMA1, NUP188, NUP98, OGT, ORAI2, P2RY8,
PAN2, PARP16, PATL2, PATZ1, PCBD2, PCBP2, PCNT, PEBP1, PHF11, PIGV, PISD, PLAC8, PLP2, PLPP5, PMF1, PNISR, PNN, POGLUT3, POLDIP3, POLE, PPBP, PPP1R3E, PRAM1, PRDM11, PRMT7,
PSMB10, PTPRCAP, PTRHD1, QTGAL, RABEP2, RASGRP2, RBM34, RBM39, RBM4B, RFX5, RIOX2, RNF24, RNF43, RP11-443P15.2, RP11-673C5.1, RPRD2, RXRB, SAT1, SCCPDH, SEPHS1, SFXN4, SIK3, SLC12A2, SLC12A6, SLC35H1,
SLC5A6, SLTM, SMARCC1, SMYD2, SNRNP200, SPG7, SPTBN2, STAG1, STAG3L1, STYXL2, SURF4, TAF6L, TAF8, TARBP2, TCAIM, TDRD9, TESMIN, TFAP4, THOC6, TIMCC, TIMELESS, TMCO4, TMEM220, TMEM87A, TNFSF13,
TRAF5, TRIM56, TRIM65, UCK2, UFC1, ULK2, UNKL, UPF3B, USP16, USP19, VPS36, VPS72, WDR45, ZBTB1, ZFAND2B, ZFX, ZMYM3, ZMYND11, ZNF282, ZNF33A, ZNF33B, ZNF428, ZNF487, ZNF609, ZNF76
